Organism: Mus musculus
Source: Enrichr library HDSigDB Mouse 2021
Set type: gene signatures collected for Huntington's disease research
Resource: https://www.hdinhd.org/

Genes (1268):
Atxn1, Grin2a, Nfe2l1, Tmem208, Dhrs3, Bcl11b, Camk1, Ppme1, Cish, Gtf3c1, Deptor, Gnb2, Nnat, Coq4, Cox4i1, Mlf2, Nolc1, Ptpn5, Grm3, Lrrtm2, Prrt1, Sorcs2, Dctn1, Nipal3, Rxrb,
Ctxn1, Sgpp2, Papola, Arhgap20, Otud5, Il2rb, Nr3c1, Srpk2, Arpc2, Commd9, Pygm, Timm44, Uba52, Sack1d, Spns1, Selenom, Rmc1, Zbtb17, Thop1, Eef1a2, Hebp1, Cnst, Atf6, Sec14l1, Chrd,
Dpp9, B4gat1, Rasgrp2, Fgf13, Nedd4l, Plpp7, Tm9sf4, Pfkfb3, Txnl4a, Mas1, Abcg1, Slc66a1, Fam43a, Aggf1, Gpx6, Rfwd3, Tacc1, Ovca2, Cystm1, Hnrnpc, Upf1, Ccdc134, Acta1, Enpp5, Drd2,
Irag1, Park7, Polb, Shisa9, Mief1, Gcc2, Gpr6, Dgki, Tmem143, Upf2, Foxp1, Gpr88, B3galt6, Med20, Adgrb1, Chordc1, Elmod1, Vmp1, Snapc2, Ppp1r12c, Smad4, Wipi2, Ndufs3, Txlna, Arhgap33,
Farsa, Galnt17, Pid1, Cct7, Pcp4l1, Add2, Pnisr, Rxrg, Tcf7l1, Acvrl1, Chmp2b, Map3k5, Ppp1r14bl, Pcdhgb4, Ryr1, Lrrtm1, Atg2a, Gprin3, Mrpl48, Slc30a6, Ogg1, Paxbp1, Cacnb1, Ccdc106, Fsbp,
Uggt1, Alkbh7, Cdh13, Kcnb1, Utp25, Dmtn, Xtbd1, Dnajc11, Ldlrad4, Get1, Tcof1, Slc9a9, Nptn, Klc3, Dgkb, Vti1b, Tesk1, Gaa, Cacng2, Mkrn1, Rpusd1, Ppp2r1a, Gpx4, Tcf25, Nifk,
Zbtb7a, Rab6b, Phf24, Tmem94, Efcc1, Coch, Coq2, Hspbp1, Rgs11, Cyp46a1, Caly, Cops7a, Cited4, Ube2g2, Stard10, Tcea1, Scn2b, Rfc5, Prpf40b, U2af2, Jmjd4, Ndfip2, Syndig1l, Ermard, Eipr1,
Arrb1, Ddi2, Zfhx2, Primpol, Pitpnm2, Eif3b, Crlf2, Ddit4l, Pde1c, Tbl1x, Actr8, Adck1, Caln1, Ak1, Dguok, Ppp2ca, Sbno1, Dpy19l3, Poc5, Fnbp1l, Egr1, Rhob, Itgb1bp1, Ift70a2, Dido1,
Gas2l1, Cactin, Pde7b, Mrps18b, Zmat4, Ctcf, Cdk5r2, Dnah1, Cog4, Sirt5, Camk2b, Ap1s1, R3hdm1, Desi1, Inppl1, Nutf2, Xrcc6, Abcf1, Kpnb1, Plk5, Hmgcl, Fkbp8, Snx15, Isyna1, Zw10,
Map1s, Sipa1l3, Akap9, Myo18a, Kcnk2, Enkd1, Rapgef1, Gabrg3, Zbtb8os, Fbxl16, St8sia3, Ier3, Chchd5, Fbxl6, Polr2i, Prkcz, Rasd2, Kcnk1, Plekhh3, Rcbtb2, Dnpep, Rin1, Zbtb8a, Tusc3, Gnao1,
Dnase1, Cpsf1, Hipk4, Enc1, Mprip, Ralgps2, Ppp1r12b, Dok4, Tspan5, Thrb, Htr1b, Cntnap1, Ybx1, Safb2, Pip5k1c, Il34, Htr1d, Nat14, Mapkapk5, Sec13, Trmt61a, Vrk1, Cit, Aar2, Scrn1,
Ap2a2, Plcb1, Cisd1, Babam1, Sybu, Plcb2, Agfg2, Ngef, Acox1, Drp2, Adgrb2, Rpgrip1l, Ccdc28b, Gcn1, Kcnt1, Myo3b, Homer1, Agap3, Rnf166, Mctp1, Usf1, Pdxk, Srm, Ube2b, Ltbp3,
Adar, Rgs9, Erf, Acd, Hdac4, Unc79, Fmnl1, Chmp7, Dmac2, Thrap3, Smg9, Rfx4, Wnk4, Pdia6, Pacs1, Eef1e1, Txnl4b, Stx1a, Acy1, Rilpl1, Spata2l, Ikbkb, Thoc5, Chchd6, Zfpm1,
Agap2, Kcnq2, Rngtt, Sel1l, Parp2, Cyth2, Fbxl3, Zc3h7b, Tceal3, Med27, Bicd2, Mrm2, Dusp12, Map7, Rab1b, Twf2, Rimkla, Chtf8, Nomo1, Pkig, Rpn2, Otud7a, Iah1, Gng10, Selenoo,
Rab15, St8sia2, Ldhb, Zswim6, Etv5, Akt1s1, Tspyl5, Cnppd1, Trmt5, Gga3, Anapc7, Trpc1, Eepd1, Peli2, Rgs10, Kat8, Xrcc1, Adcy5, Lpcat4, Pigf, Polr3a, Fig4, Arf5, Mrps25, Ago4,
Fam114a2, Ubald1, Apeh, Usp1, Mrpl23, Sbf2, Trim46, Mta1, Tmem106c, St3gal3, Chd4, Mob2, Dcakd, Spred1, Cbr3, Dmtf1, Sh2d5, Nebl, Lig3, Gskip, Prkci, Fndc5, Myh14, Tra2a, Ddx19a,
Arpp19, Ptpru, Stard3nl, Sbk1, Plppr4, Tor1a, Pex16, Nrp1, Zmym3, Tspan7, Iqgap2, Adamts15, Cnpy3, Shb, Caprin1, Myh10, Gng7, Cbx3, Cyp2s1, Pgs1, Mtmr11, Prrt2, Bbs2, Chchd10, R3hdm2,
Dnajc13, Lrrk2, Kcnip2, Nhp2, Hnrnpul2, Mtcl1, Ogfod3, Wipf2, Nrxn3, Odf2l, Itga5, Scly, Pdxdc1, Inpp5j, Rbfa, Gtpbp6, Ampd2, Zswim5, Cacng3, Klhl2, Trim27, Mtcl3, Nsmce4a, Dennd11, Abcc12,
Anks1b, Ipo13, Prdm2, Ndufs8, Ddhd1, Usp5, Pcp4, Calr, Cfap410, Rad23a, Zranb2, Myef2l, Gemin8, Ift57, Pacsin1, Snca, Ift81, Setd6, Trmt10a, Klhdc8b, Pik3c2b, Rabl6, Grik2, Zbtb14, Atg12,
Atp2b1, Samd11, Ubtf, Rasgef1a, Sugt1, Tcaf1, Dpm1, Ptprm, Dlgap3, Arpp21, Ptcd1, Kazn, Acap3, Atp9a, Mapre3, Gadd45a, Crtc1, Tagln3, Arnt2, Baz1b, Atm, Rbm39, Hsf1, Pde8b, Cebpa,
Mfn2, Adgrl1, Rtf2, Ndufs7, Sik2, Tiam2, Ndufs5, Ckb, Utrn, Trim62, Arhgef12, Fst, Cttnbp2, Jph4, Tbc1d8, Mark3, Rnf34, Acvr1c, Rps6ka5, Smim1, Gas7, Map1lc3b, Ddx28, Neto2, Cxxc1,
Pcdhga7, Mrps17, Nt5e, Snrnp70, Dock4, Tmbim6, Ncln, Ndor1, Fgfr1op2, Lpcat1, Chrna7, Eif4a3l1, Btrc, Dlgap2, Tef, Slc50a1, Npepps, Pdpk1, Tmem258, G3bp2, Gpr158, Mbnl2, Ankrd50, Hdac11, Fam222a,
Pld3, Gp1bb, Ppp3ca, Arhgap32, Ppp1r7, Chn1, Nrip2, Raly, Brms1, Atp2a2, Efnb3, Gfod1, Myo5a, Gtf2e1, Timm13, Xxylt1, Rexo4, Ptpn7, Prrg2, Shfl, Tbcc, Kcna4, Shc3, Pgam2, Pcsk2,
Kash5, Ccng2, Cacna2d3, Tesc, Ankk1, Ttc3, Ppp6r1, Cry1, Arfrp1, Rab5c, B3gnt2, Impdh1, Arpc1a, Naxd, Rit1, Magi2, Pmm1, Golph3l, Thap1, Setmar, Ppp1r37, Etv6, Pphln1, Vps26b, Klc2,
Gabra4, Osbp, Scnm1, Fam163b, Eif3k, Hacd2, Ttl, Stk11, Dnaaf19, Rnf180, Srrm3, Abhd8, Cdin1, Psd, Tuba4a, Nlgn2, Ephb2, Ppp1r8, Cacna1e, Crip2, Strit1, Fundc1, Tle5, Rcan2, Clstn3,
Fxr2, Myt1l, Tpm2, Sprtn, Rasl11b, Rhobtb2, Bag6, H3c13, Mtch1, Slc41a1, Pik3r4, Kcnab2, Phactr1, Gpr155, Med9, Pak1ip1, Dnai4, Dda1, Hmga1, Mast3, Araf, Cdcp1, Dzip3, Ypel2, Ctnna1,
Rgs4, Cnr1, Aff3, Rgs12, Stmn4, Ubc, Pde4dip, Imp4, Ccdc85b, Mettl16, Uxt, Dgkh, Ablim2, Dhrs13, Dclk3, Psmd8, Myh7, Tmem131l, Itpkc, Rarb, Abi3bp, Tspyl1, Rexo1, Gripap1, Rps6ka4,
Jrk, Lonp2, Ubqln1, Mafa, Itpr1, Smarcd1, Ephb3, Foxo1, Dock3, Rbfox1, Uqcc1, Tmem158, Elmo1, Ccdc12, Clvs1, Emc3, Exosc10, Sfpq, Brsk1, Atg9a, Atp2b2, Efr3b, Zdhhc14, Dbn1, Hey1,
Snapc4, Wnt8b, Ppp1r18, Smg7, Ubl3, Mettl17, Rflnb, Inka2, Snx27, Neu1, Kcnh4, Tmf1, Ccdc80, Clk3, Mmp17, Adam22, U2af1l4, Rfng, Gucy1b1, Egln2, Anks6, Nrm, Rab26, Baiap2, Henmt1,
Noc2l, Smc1a, Tnpo3, Lsm4, St13, Dym, Eif4h, Sh2b1, Cttn, Pin1rt1, Gdf7, Osbpl8, Rbm28, Cdc37, Celf5, Nudc, Crcp, Mbd3, Adck5, Armc1, Cacnb2, Trim37, Rnf40, Ctdnep1, Necab1,
Cobl, Ivns1abp, Xab2, Paqr9, Diras2, Blvra, Rps6ka2, Nsg1, Ric8b, Tln2, Mef2d, Tubg2, Map2k7, Smyd5, Cul9, Spag1, Slc12a5, Tcf7, Tbc1d4, Srsf4, Clec16a, Calm1, Hmgxb3, Add1, Esrra,
Nudt3, Rab36, Kif17, Stim1, Cerox1, Ssu72, Prkcb, Iqsec1, Pgam5, Plvap, Rnf149, Ndufs2, Unc13a, Frrs1l, Rgs7bp, Ints1, Med25, Sytl5, Rnf32, Snph, Fn3k, Mrps33, Usp19, Stk25, Mrpl55,
Rcl1, Ctnnbl1, Lsm14b, Cmya5, Map2k1, Mepce, Pkm, Pop5, Enoph1, Ajap1, Sik3, Neurl4, Nrgn, Mark2, Prkag2, Bag5, Coro2b, Ndufb7, Arhgdia, Ap2b1, Pcdhga6, Rpl8, Usp10, Shank3, Lrrc7,
Adora2a, Dcaf6, Klhdc1, Taldo1, Camk4, Cpne9, Klc1, Arl15, Odad3, Srp72, Kctd1, Ptk2b, Chka, Kcnab1, Stk16, Mapk1, Crocc, Gnb5, Eml1, Rad9a, Dtymk, Hdlbp, C2cd2l, Fbxo32, Tardbp,
Ttc12, Calm3, Rcn1, Hpcal4, Por, Myh3, Chst1, Picalm, Ppp1r21, Ift27, Pfn1, Ap2s1, Ppp2r2a, Ntmt1, Slc9a5, Creg2, Mapk8ip1, Thra, Lmo2, Hipk1, Slmap, Ddx17, Klf16, Hpca, Gnal,
Eef1d, Efemp1, Exoc8, Trim11, Camkv, Men1, Ppp1ca, Grm5, Ftx, Celf3, Tbc1d23, Arel1, Epyc, Atxn7l2, Ccdc71, Rrp7a, Syndig1, Suds3, Grin2b, Srrm2, Diaph1, Agk, Rps19bp1, Slc35f1, Ubac2,
Tnip1, Hras, Atxn7l1, Hdac2, Inpp4a, Grm4, Cdk10, Chd8, Zscan26, Pld5, Smg5, Map3k12, Lynx1, Anapc2, Dynll1, Nptx2, Ppp1r16b, Mink1, Thpo, Cdip1, Jag1, Actn1, Tbc1d10a, Slc2a13, Dnal4,
Ccdc149, Dclk2, Sptb, Il17rc, Rap1gap2, Map6d1, Hip1, Dapk1, Cog1, Kdm2a, Srebf2, Zswim8, Rmnd5b, Ttc4, Fkbp2, Cyfip2, Bcr, Hbegf, Bms1, Tshz2, Thoc6, Dnaja4, Tex2, Bud23, Ap2a1,
Coq9, Otub1, Pde1b, Tmem154, Wasf1, Dph1, Cep57l1, Ppp2r5a, Ramp1, Eef1akmt1, Zfyve28, Spock3, Septin5, Nos1ap, Dusp14, Carm1, Serpind1, Rasgef1c, St3gal4, Dis3l2, Kcnj9, Adra2b, Samd1, Ap1ar, Fam13b,
Zfand2b, Rilp, Ext2, Nmnat2, Asphd2, Kdm3a, Ccm2, Rer1, Arrb2, Cdk20, Pdcd11, Taco1, Pex14, Scpep1, Tmem198, Camkk2, Cep76, Cacna1i, Kdm4b, Itfg2, Ankrd13a, Spa17, Kdm7a, Atp8b2, Ehbp1l1,
Bckdha, Ago2, Penk, Fgf3, Pi4ka, Nat9, Hddc3, Hrk, Syngap1, Ppp1r1a, Wdr4, Khdrbs1, Tysnd1, Map2, Ccdc92, Mutyh, Ankrd63, Kdm3b, Asb2, Fbf1, Lonp1, Ehmt2, Ercc4, Fcho1, Psmd13,
Jph3, Cdc34, Cdk16, Mras, Nrbp1, Clptm1, Sharpin, Ptpn11, Hnrnpm, Ctsz, Gbf1, Dcaf8, Cep126, Cnot11, Rnf227, Abi2, Mark1, Daglb, Synpo2, Cracdl, Katna1, Cpne5, Ddit3, Ncdn, C2cd5,
Rogdi, Pef1, Celf1, Pkd2l2, Ier5l, Lurap1l, Sh3rf2, Ahcyl1, Ppa1, Slc39a10, Meis2, Gucy1a1, Rap1gap, Gstp1, Tmem109, Pxdn, Clip4, Gsg1l, Arl3, Prkd1, Lzts3, Exosc5, Tuft1, Lancl1, Ubqln4,
Sgsm2, Macroh2a1, Elapor1, Hgh1, Pmepa1, Zswim4, Ubxn6, Mrtfb, Krt222, E4f1, Gtf3c5, S100a10, Tbrg1, Tecpr1, Krt9, Arhgap1, Rasgrp1, Ppp1r1b, Etnk1, Pcbp1, Gpd1, Pgbd5, Rprd1a, Snw1, Lrig1,
Abi1, Wnt7a, Cd164l2, Arhgef37, Pkd2, Tdrd7, Tut1, Wdr13, Gabrd, Gapdhrt2, Lsm14a, Qrsl1, Med15, Sema7a, Matk, Zmynd8, Gnb1l, Smim14, Cyld, Fhit, Epb41l1, Ccdc137, Mapk4, Ddx24, Gria1,
Alcam, Adipor1, Znfx1, Kremen1, Neu2, Smarcd3, Scmh1, Cdkl5, Git1, Me2, Clspn, Sorbs1, Slc38a10, Myadml2, Gatad2b, Oprd1, Rapgef2, Pianp, Smap2, Chmp3, Bap1, Gpr26, Rnf6, Arih2, Cdc42bpb,
Recql, Srrt, B9d2, Sema3e, Cyren, Zcwpw1, Gpm6b, Cap1, Usp33, Ahdc1, Gon7, Cx3cl1, Sec24c, Pde10a, Phyhip, Rce1, Snrpa, Clpp, Oxgr1, Ankrd35, Grin1, Gsk3a, Ndrg4, Rpl11, Hsp90ab1,
Yipf2, Necab2, Pusl1, Scn4b, Snapc5, Tmem59, Scarb1, Cntn5, Ptk7, Lrrc49, Dlg4, Pcdhb16, Hrh3, Dagla, Adamtsl5, Trpc4ap, Agrn, Dach1, Polg, Ap3d1, Cep104, Khsrp, Golga4, Aimp1, Kcnq5,
Utp23, Cic, Cabp7, Arhgef9, Jakmip1, Slc24a2, Mapre2, Ppp4r4, Ptges3l, Nid2, Kpna6, Inf2, Agpat1, Garem1, Rnf185, Man2c1, Vapb, Naa20, Zmiz2, Dag1, Kctd17, Tubb3, Bccip, Map3k14, Srgap1,
Sympk, Gabbr1, Nckap1, Plk2, Blvrb, Vps53, Fam149a, Trim9, Psma4, Bcdin3d, Egr3, Pdp1, Ppp2r5d, Wipf3, Grid1, Ptms, Npas2, Rnf19b, Khdrbs3, Cap2, Kcnd2, Flywch1, Zbtb11, Ano3, Chrm3,
Napa, Rgs14, Rbbp7, Gmpr, Ebna1bp2, Itga9, Parp1, Srpk1, Bend7, Tafa5, Tmem205, Tufm, Tspan33, Mrpl9, Gpr83, Prkce, Jcad, Atg13

Set: Genes Down-Regulated In iSPNs Of 6 Mon HdhQ170 Vs HdhQ20 PMID32681824
Study: PMID:32681824
